GSE250534 2 V 3 CABERGOLINE MOUSE
Mus musculus, Enrichr library RummaGEO DrugPerturbations 2025

Study: GSE250534
Set type: genes differentially expressed after treatment with a drug or compound
Resource: https://rummageo.com/

Up-regulated or higher (583):
Tlr2, Psmc2, Sesn2, MUC7, Cwc15, Atp2c1, Nek7, Cpsf4l, Eif5b, Ormdl2, Csnk2b, Lrrc8b, Tmem63a, Rrbp1, Psmd8, Ero1a, Rpl27a, Dlg1, Psmc1, Muc1, Apoc1, Fbxo22, Tmed2, Txnrd1, Eps8l3,
Gpkow, Azin1, Sap130, Tmem167b, Mrps18a, Gng5, Kif5b, Gtf2h1, Paip1, Prkx, Cyp24a1, Rpl36a, Rpl36al, Cox5b, Strn, Kcnj15, Cep70, Cd2ap, Bbln, Wdr26, Vps36, Pip5k1b, Or2d3, Rpl31, Gsk3b, Mrpl2,
Dipk1a, Hnrnpab, Rnf144b, Pbrm1, Nhlrc3, Cacul1, Ogfrl1, Caprin1, Prdx4, Mrpl9, Psmc5, Sgpp1, Anapc13, Bri3, Map1lc3a, Elob, Basp1, Larp4, Dazap2, Ppia, Edem3, Atp6ap2, Nedd8, Atp12a, Rps28,
Mrps21, Timp1, Sephs2, Golt1b, Ctsb, Fyb2, Rpl7a, Mob1b, Folr1, Znhit1, Usp30, Marchf5, Timm13, Denr, Igbp1, Wfdc3, Nek5, Pinlyp, Cxcl17, Lrrc8e, Srek1ip1, Canx, Cfdp1, Tmf1, C1galt1,
Ikzf5, Mea1, Rpl28, FTL, Ssu72, Cel, Mia2, Polr3d, Slc31a2, Commd9, Trappc3l, Rnf148, Ppp1r10, Arid5b, Acsl4, Glmp, Wfdc12, Derl3, Myl6, Cp, Sec62, Acbd7, Slco4c1, Atp6v0e, Fam8a1,
S100a14, Ppp1r14b, Tmem144, Hspa4l, Sftpd, Nus1, Atp6v1g1, Arfgef3, Slc5a3, Slc40a1, Atp5if1, Slc6a14, Gdpd5, Yif1a, Tmed7, Apobr, Slc39a6, Atox1, Txndc17, Krt78, Tnp1, Npas2, Rbm8a, Enox2, Uhrf2,
Psmd12, Eif2ak2, Ndufa3, Vopp1, St6galnac2, Tceal9, Tmem33, Ctsz, Pnn, Cd14, Pyroxd1, Stt3b, Ccnc, Shtn1, Ccpg1, Ctsl, Adam9, Rps13, Igsf8, Pik3cb, Lsm7, Mrpl51, B2m, Rad23b, Arf4,
Cldnd1, Pla2g15, Kif16b, Ace, Cd24a, Psma4, Tmem192, Cmpk1, Jkamp, Asah1, Epcam, Zfp422, Rpl15, Faxc, Il1rap, Irx1, Psma7, Rhoc, Bicdl2, Cltc, Foxn4, Snw1, Psmd7, Pcbp1, Eif4ebp1,
Slc26a1, Ccl28, Ik, Rpl41, Papola, Agps, Nfe2l2, Leo1, Hmgb3, Rpl36, Slc5a8, Slc19a2, Zfp553, Dnttip1, Csn2, Pdcd6ip, Crisp1, Eif3a, Ei24, Wbp2, Frg1, Akip1, Nsfl1c, Rbis, Tc2n,
Tomm7, Rps27a, Srp72, Krt25, Stam, Rnase1, Trp53inp1, Bud31, Ppdpf, Hsbp1, Sbds, Fndc3a, Frk, Ube2j1, Bricd5, Polr2i, Tsg101, Itln1, Arf1, Tmed5, Abhd5, Mrpl21, Aimp1, Eif4g2, Ano10,
Slc26a7, Slk, Copb1, Psen1, Taf13, Ltf, Ccp110, Gck, Slu7, Erbin, Med8, Ptma, Mrpl54, Hook1, Actr1a, Mgam, Sfmbt1, Galc, Stau1, Septin2, Rpl21, Sec63, Tmem64, Sdcbp, Myl12b,
Polr2l, Ap3s1, Ctsd, Sppl2a, Eif4g1, Rpl23a, Gpr160, Pdcd4, Pik3c2a, Sycp3, Ubxn8, Psrc1, Ptges3, Dnttip2, Entpd3, Nupr1, Ypel5, Chmp1b, Ndufa2, Mmp12, Stk39, Pdcl, Pfdn1, Dnajc8, Lars2,
Yipf4, Fam199x, Arfgef1, Mthfd2l, Serf2, Golph3l, Dnajb11, Gnpda1, Sap30, Rfk, Ctsa, Gspt1, Slc17a5, Chmp2b, S100a11, Ube2m, Prdm4, Ywhah, Ccr1, Adgrf1, Sec24a, Eif4a1, S100a13, Nucb2, Bak1,
Cnnm2, Slc30a2, Ankrd22, Cmtm1, Ndufa1, Zbtb41, Bex3, Fbxw9, Golga3, Rab6a, Abo, Clcn3, Cln5, Golga5, SERF1B, Eif2s2, Cinp, Tmem258, Atp5mf, Prss8, Ufsp2, Nipa2, Cdc34, Tgfbr1, Cnot7,
Cstb, Rnf6, Eef1e1, Zfand2a, Mif, Tac1, Hnrnpu, Ier3ip1, Slc29a4, Aqp9, Mia3, Clcn5, Scyl2, Xkr9, Sfr1, Rasa1, Glrx, Arfgap3, Fam241b, Atp13a3, Rpe, Pdzd11, Btg3, Prorp, Ywhaz,
Elovl1, Fam50a, Copb2, Nipal2, Atp2c2, Rnf149, Ankle2, Mrps2, Eif3l, Dynlrb1, Phf3, Mindy2, Pigr, Acox2, Serpinb5, Ubqln2, Dcun1d1, Gnai3, Ptp4a1, Syt12, Clca2, Cacybp, Dbi, Rars1, Bnip5,
Tram1, Aff4, Clta, Polr1g, Tmprss4, Vps4b, Edf1, Kcnk5, Fth1, Slc16a9, Hras, Sfrp2, Tfg, Orm1, Ddr1, Zbtb33, Irgq, Lrrc8d, Jchain, Manf, Pawr, Dpy30, Peds1, Hmgn1, Qsox1,
Romo1, Phax, Zmiz1, Slc39a8, Cfap68, Mfsd1, Nars1, Nobox, Gpa33, Serpinb11, Tom1, Higd2a, Ndufv3, Csn1s1, Slc10a3, Slpi, Mrpl52, Cers2, Syt9, Map3k1, Hars1, Mal2, Tlr3, Plscr5, Plet1,
Ppp1r14d, Meig1, Polr2j, Prrg4, Atp6v1f, H2aj, Dnaja1, Odam, Azin2, Nsrp1, Tmed10, Crabp1, Uts2b, Triap1, Cln3, Slc29a3, Ctsc, Alg5, Rnft1, Ebp, Pi4k2b, Lalba, Tnfrsf12a, Vps26a, Il19,
Ramac, Ireb2, Med21, Ubxn2a, Mrps31, Ostn, Rps27l, Tmem238, Rab7, Cops3, Sod1, Rbm17, Cops9, Rab9, Txn1, Tmem115, Rtn3, Psmb2, Lamtor1, Zmat3, Ell2, Man1a2, Plekha5, Cggbp1, Slc41a2,
Pglyrp4, Llph, Vps72, Ncoa6, Atp6v0d1, Nras, Zfand2b, Lamtor2, Ubxn4, Cpox, Rpl24, Ccz1, Avl9, Txndc9, Nrip1, Cul4b, Galnt1, Gdpd2, Ythdf3, Tmem102, Mark4, Mdm2, Tmem210, Med29, Rnasek,
Tab2, Sec22b, Grina, Sqstm1, Tmem183a, Smpdl3a, Dnajb9, Sox4, Nfil3, Mrpl39, Ccdc25, Trip11, Hmox1, Far1, Topors, Muc15, Mgat4a, Washc5, Antxrl, Mtnr1b, Vps50, Akap9, Ergic2, Svbp, Cirsr,
Arpc3, Pdcd5, Atxn7l3b, Gsr, Rcor1, Ndufa13, Srp9, Agtrap, Rpl23, Commd3, Ppp2cb, Gcc2, Gpr31, Pnrc1, Gjb2, Ppig, Taldo1, Hbp1, Ppt1, Psmc4, Trappc6a, Wapl, Tex264, KIAA1958, Trib3,
Ccdc6, Fnbp1l, Tbcb, RNASET2, Tax1bp1, Fam98b, S1pr2

Down-regulated or lower (67):
- Armcx2 (armadillo repeat containing, X-linked 2)
- Ampd3 (adenosine monophosphate deaminase 3)
- Fbxo21 (F-box protein 21)
- Prkar1a (protein kinase, cAMP dependent regulatory, type I, alpha)
- Acsf2 (acyl-CoA synthetase family member 2)
- Rnd1 (Rho family GTPase 1)
- Vps13d (vacuolar protein sorting 13D)
- Rnf215 (ring finger protein 215)
- C1qtnf12 (C1q and tumor necrosis factor related 12)
- Taok2 (TAO kinase 2)
- Armc6 (armadillo repeat containing 6)
- Mmab (methylmalonic aciduria (cobalamin deficiency) cblB type homolog (human))
- Tspan5 (tetraspanin 5)
- Disc1 (disrupted in schizophrenia 1)
- Dusp1 (dual specificity phosphatase 1)
- Ski (ski proto-oncogene)
- Urgcp (upregulator of cell proliferation)
- Rfx2 (regulatory factor X, 2 (influences HLA class II expression))
- Plcd1 (phospholipase C, delta 1)
- Csrnp1 (cysteine-serine-rich nuclear protein 1)
- Laptm4b (lysosomal-associated protein transmembrane 4B)
- Adrb2 (adrenergic receptor, beta 2)
- Catsperg2 (cation channel sperm associated auxiliary subunit gamma 2)
- Sarm1 (sterile alpha and HEAT/Armadillo motif containing 1)
- Ppp1r12c (protein phosphatase 1, regulatory subunit 12C)
- Agpat4 (1-acylglycerol-3-phosphate O-acyltransferase 4)
- Gemin4 (gem nuclear organelle associated protein 4)
- Lhfpl4 (lipoma HMGIC fusion partner-like protein 4)
- Acap3 (ArfGAP with coiled-coil, ankyrin repeat and PH domains 3)
- Pofut1 (protein O-fucosyltransferase 1)
- Mus81 (MUS81 structure-specific endonuclease subunit)
- Grik5 (glutamate receptor, ionotropic, kainate 5 (gamma 2))
- Tuba1a (tubulin, alpha 1A)
- Kif5c (kinesin family member 5C)
- Ttc39c (tetratricopeptide repeat domain 39C)
- Nr4a1 (nuclear receptor subfamily 4, group A, member 1)
- Syne3 (spectrin repeat containing, nuclear envelope family member 3)
- Lyrm1 (LYR motif containing 1)
- Prmt7 (protein arginine N-methyltransferase 7)
- Nmnat2 (nicotinamide nucleotide adenylyltransferase 2)
- Inpp4a (inositol polyphosphate-4-phosphatase, type I)
- Cerkl (ceramide kinase-like)
- Mapk8ip3 (mitogen-activated protein kinase 8 interacting protein 3)
- Siral2 (SIR2 antiphage like 2)
- Trmt2b (TRM2 tRNA methyltransferase 2B)
- Dmtn (dematin actin binding protein)
- Akr1d1 (aldo-keto reductase family 1, member D1)
- Ripply3 (ripply transcriptional repressor 3)
- Slc7a14 (solute carrier family 7 (cationic amino acid transporter, y+ system), member 14)
- Nsun4 (NOL1/NOP2/Sun domain family, member 4)
- Coro1c (coronin, actin binding protein 1C)
- Pkd1 (polycystin 1, transient receptor potential channel interacting)
- Cul9 (cullin 9)
- Tmem200b (transmembrane protein 200B)
- Akt2 (Akt serine/threonine kinase 2)
- Dhodh (dihydroorotate dehydrogenase)
- Adcy5 (adenylate cyclase 5)
- Ggt5 (gamma-glutamyltransferase 5)
- Dlg4 (discs large MAGUK scaffold protein 4)
- Ccdc14 (coiled-coil domain containing 14)
- Rasa4 (RAS p21 protein activator 4)
- H6pd (hexose-6-phosphate dehydrogenase (glucose 1-dehydrogenase))
- Nup133 (nucleoporin 133)
- Slc6a6 (solute carrier family 6 (neurotransmitter transporter, taurine), member 6)
- Tango6 (transport and golgi organization 6)
- Ccdc85b (coiled-coil domain containing 85B)
- Tmem217b (transmembrane protein 217B)
